Organism: Homo sapiens
Source: Enrichr library LINCS L1000 Chem Pert Consensus Sigs
Set type: genes differentially expressed after treatment with a drug or compound
Resource: https://maayanlab.cloud/sigcom-lincs/#/Download

Up-regulated or higher (248):
RFC2, TMEM255A, TRIM36, KLHL41, MYCL, TIMM22, C1R, TSPAN8, PSTPIP2, TAGLN, MPHOSPH8, HMOX1, GRIA2, CYP4F3, OXSR1, C1S, CFI, TRIM2, SERPINA5, IFITM2, RNF167, PAH, DCK, EAPP, PHKA1,
OIP5, ELP1, NRCAM, MS4A3, EIF1AY, PRIM1, AZGP1, SLC7A5, TNFSF10, PXMP2, ACTA2, FCGR3B, S100A10, GPX3, IFITM1, RBM48, GCLC, PLAT, SAMHD1, ELOVL2, MMP12, TST, NPDC1, P3H2, FOSB,
NPIPB3, RNASE6, PPID, RPA2, TOM1L1, MB, KAZN, ATP8B1, GNAQ, KRT19, GPD1L, EPHX1, SULT1A1, NLGN4X, SUB1, ASNS, HSF2, IL18, TACSTD2, LGR5, TRIM44, GSTZ1, MINDY1, HTATIP2, TUFT1,
TFF3, NFATC3, ZNF586, LEFTY1, PIPOX, CDH1, GPX2, COCH, DYSF, TNNC1, FBXO21, NUDT15, CHN2, SULT1A2, CYP1A1, DLX2, ABLIM1, FGFR3, PCSK6, SOWAHC, CD302, AMOTL2, MYL1, ABCA8, CRYBG1,
FILIP1L, CEACAM5, MS4A4A, PON2, MYH3, HBB, DNAJC12, EXPH5, TGFBI, HP, TRIM16, DDAH1, SERPINE2, KDM5D, TARBP1, REPIN1, TM4SF1, BIN1, PEG3, IQGAP1, RELN, EFNB2, LCK, BEX1, SORL1,
ALDH1A1, PSMB8, ENPP4, ABHD11, COL4A3, SQOR, PLEKHB1, ABHD4, TSPAN7, YTHDF1, ITGA6, ZKSCAN1, NUSAP1, TKT, ORC1, ARGLU1, RNASE1, GFOD1, ERBB4, PLAC8, DIDO1, BLVRB, NHERF1, TBC1D4, RPS4Y1,
PCCB, TUBB2A, SEMA4D, EHF, RAB11FIP1, PTGER4, MAGI2, SYNGR2, ADORA2B, CFD, LGALS4, ZMYM2, KRT8, HSD17B6, IFI44L, HMGCS2, MYB, MYL2, KIF5C, ABCC3, FMO5, GPATCH8, MYOT, TRMT5, AKR1C3,
CPVL, ALDH3A1, CHN1, KLHL3, TTN, RARRES2, THBD, TPD52, DEPTOR, ADAT1, SNX10, COQ8A, CCP110, UGDH, POLR1D, LXN, TENT5A, NPTX2, ZMIZ1, ZDHHC11, EXT1, RHOBTB3, EEF1A2, TPPP3, JCHAIN,
GALC, HEPH, PCTP, ZNF211, AGR2, ALDH3A2, CASP10, MAN1C1, TNNC2, SLC25A13, LGR4, ANXA3, LEPR, S100P, HLA-DQA1, PPM1H, BASP1, AKR1B10, SELL, LUC7L3, EPCAM, ADH1C, MPPED2, ACTA1, TCF7,
PIR, CLC, CNR1, PRTN3, ME2, S100A14, RTN2, ZNF468, IFITM3, TSC22D2, P2RY14, HNMT, NPEPL1, TIMP4, TRIB3, TNNT1, IGFBP2, FABP1, SLC27A2, CASP1, ATP10B, APOC2, LITAF

Down-regulated or lower (247):
LAMC2, STEAP1, PLK1, CYB5R2, TGIF1, RBM34, HACL2, RAB4A, WDR7, ABCC4, CD52, FOXD1, GEM, METTL9, DPP4, ANGPTL4, MLPH, RABEP2, CAVIN3, DEGS1, EPN2, HOPX, GREM1, COL4A1, PPIE,
LMO3, ADGRG6, FEZ1, NEFM, SLC30A1, OSBPL8, IFT25, NEMF, PLXNA1, SLC3A1, DSP, CX3CL1, GOLGA8A, PLEKHO1, RDH11, GPR137B, PTGER3, CHRNA9, MXRA7, CHST2, RAB29, ICAM3, LRRC17, SFTPB, ZNF395,
KAT6B, S100A7, BAG2, EIF5, GPX4, CTPS1, ANGPT1, STX7, SERPINA3, BCHE, HOXC10, PRAME, PCDH9, PIP, ADAM28, MICAL2, NUP62, SCGB2A2, CTSZ, TWIST1, FAM162A, INHBA, AHNAK2, KRT5, JPT2,
CD320, LAPTM5, TMEM47, LRRN3, SPRED2, HMGB3, AKR7A2, TCF4, RHOC, TEX30, HOXB6, GAB2, TIMM17A, PLIN3, GALNT14, CYB5R3, ERLIN1, MT1H, WBP1L, CNIH4, LMO4, DMAC2L, PPP3CA, APOD, ST6GAL1,
LAMA4, HOXC6, SIRPA, MS4A1, PRKD3, ALDH18A1, PIK3CD, SCRG1, WASHC4, PDE10A, CALML5, HOXB2, SLC6A8, KRT7, TGFB1, SPOCK1, ANO1, CA12, UBE2E3, PHTF2, PDZK1IP1, SCG5, TRAF4, TBL1X, NKX3-1,
ATP1B3, PAX5, KCNMA1, MFAP2, FASTKD5, LPL, FAM3C, DEFB1, TIMM9, NVL, BHLHE41, GULP1, SNAP25, FRMD4B, PLCB1, ACLY, PCP4, MAST4, MT1G, SUPV3L1, COL16A1, TNC, PRDX6, WDR26, CXCL14,
MFAP3L, KRT14, UVRAG, RAB13, DBN1, PGAM1, FUT8, TNFRSF11B, CD81, DYNLT1, MOXD1, GSTO1, PTN, ESF1, CHST1, CRLF1, SFTPA2, SMYD3, TBC1D9B, RRAS2, PHF20, MORC2, ELK3, CIAO3, EGLN1,
ANKRD12, BACE2, KRT17, SLC1A1, NRGN, TCL1A, SPINK2, TNFRSF10B, CTSB, SNAP23, NDUFV2, VPREB3, FN1, MFAP5, COL4A2, LPXN, GALNT11, GRB7, WIPF1, PPP1R1A, TPP1, DDX39A, FBXO28, GPER1, GNG11,
ISYNA1, RPS26, ATP2B4, CD37, VNN1, DKK1, BPIFA1, PFKP, LGSN, HMGA2, EPHA3, CX3CR1, LYN, HMG20B, VEGFA, SNAPC1, CNPY3, MAP4K4, ATP6V1H, HTR3A, CEP170, BIRC2, TMEM134, CALCA, SH3BGRL,
LPAR1, ERG, GPX1, FAP, FGB, DRAM1, PDE4B, EMP3, SWAP70, WT1, PGGHG, S100A2, CNOT4, KIF14, NARS2, GAS2L1, TRPM4, SNAI2, LTBP1, NID2, PRRX1, RBPMS

Gene list: Ranirestat
